# MRGPRF knockdown 96h HT29

Organism: Homo sapiens
Source: Enrichr library L1000 Kinase and GPCR Perturbations
Set type: genes differentially expressed after knockdown, knockout, mutation or overexpression of the named gene
Resource: https://clue.io/

Up-regulated or higher (300):
VWA7, OR2J3, SLC6A2, P4HA2, TAS2R14, CEP164, GOLGA8H, PRKCG, CREM, TRIM8, CD68, F3, GTPBP10, BTRC, RBM3, LRP10, PKD2L2, FBXL5, KLRC3, TMEM156, PEX16, IGLV1-40, CYP2F1, RRP1, SLC25A44,
ZNF408, GLRA1, DTNB, EIF1, USP36, APPBP2, ZFAND3, PLA2G5, NIP7, SLPI, IKZF5, GRIK1, TEX13A, PPIE, CHRNB3, PMAIP1, P4HA1, HOXC8, RPL7, CLN6, NKX2-5, PDE12, RNF17, RAB9BP1, DPY19L1P1,
AVEN, FIP1L1, NPHP4, LOC389906, LINC00588, YARS1, PMPCB, HDGFL3, TMEM59L, LZTS1, MAPKAPK2, INPP4B, DOK5, GK3, EPHB2, COPS5, ABTB2, DELEC1, ATG3, LHCGR, PRKAB2, MTUS1, SOX18, KAZALD1, PRKD1,
OR10H2, N4BP3, CNOT8, STUM, ACSM1, ANKRD7, SLC35A5, RPN1, PNN, GNGT1, H3-4, OMP, IRS4, ZNF675, ERF, DYM, PRSS3, SNHG20, GPATCH3, NPDC1, CCDC88C, SYN2, OR7A17, RAB31, NACA4P,
HOXA4, TMEM184C, HOXD12, ASPSCR1, SMARCA4, WNT8B, EGR4, DDX21, BET1L, LRIT1, SMIM2, RBM48, CLTC, GTF3C4, IFNA5, OR7E87P, METTL8, LILRA3, CCDC170, ERO1A, SNTG2, COA4, PCDH11Y, RPS26, CRIPT,
SEC61B, MAGEC1, IKBKE, FTL, FAM53B, TMEM267, RPL24, PTGFR, HOMER2, GSTZ1, PSPH, ABHD18, HPS1, DHDDS, ST14, TBC1D22B, ATOX1, SLC9A7, KLF4, C19orf53, SCN11A, HK2, CDKAL1, SAT1, TJP1,
SPINT2, STAT5B, FAM8A1, LYPLA2P1, DDX43, YAF2, MROH9, ZBTB6, DIAPH3, CDC42EP1, KHDC4, RIMS1, TGFA, OPRM1, DBF4, ATP6V0A2, DES, TPRA1, CT62, SLC5A7, LY9, FOXD3, PTPN6, FMNL1, UBXN4,
RAB6A, RPL36, RPL35A, COLGALT2, UPK3B, PLCE1, TRMT112, ARHGEF10, IL5RA, PYHIN1, HSPE1, TGM2, CHRDL1, POU4F3, USP49, TRGV5, LSM14A, CALCB, WDR12, CAPRIN2, TMLHE, R3HCC1L, H4C7, ZMYND8, SLC39A6,
NPC1, CNTLN, PPP1R2, CPLX2, NABP1, STAMBP, ETV2, EIF4EBP1, LAG3, CCNT2, MLC1, UCP1, SERPINB4, LIPG, PAPOLA, PRDM1, PIAS2, POU6F1, SPATA6, MMP25, DUSP14, H2AC13, C2CD2, ZNF551, EEF2,
LUZP2, SH3BP2, CMKLR2, CBX8, ZCCHC14, TUFT1, PDGFA, GTF2F2, DRICH1, MAP1LC3C, DOCK6, TRPA1, ANXA5, AZIN1, TDP1, KLF5, TBX1, PKNOX1, PTPRC, RWDD2A, DDX51, HLA-C, PKD1P1, BUD31, RTEL1,
S1PR1, IGSF1, TBL2, ADAM8, WDR45B, SLC5A12, POU2F3, DHX34, DNMT3L, GLB1L, UNC13A, ITGB8, CXCL5, RFX1, CPSF4, UBR4, TUBA1B, H2AC15, RELB, OSTM1, CIB1, CLEC3B, CFAP44, ZNF614, MMRN2,
TM4SF20, HCG4, TRBC2, AKAP17A, TNNT2, INPP4A, KPNA1, RGSL1, CAPN6, LUC7L3, SLC19A1, LRRC1, RHOA, PLXNB3, TFE3, H4C8, CCDC33, ADAM22, RRAGD, CNTN5, YIPF1, TOPORS, RPL39, RNF40, MRPS18C

Down-regulated or lower (300):
ABCC1, ABCC5, ABCC8, ACADS, ACAT2, ACIN1, ADAM5, ADD1, ADRB1, ADTRP, AGGF1, AGO1, AGXT, ALOX5, AMBN, AMHR2, ANKRD53, ANXA13, AP3M2, APOA4, APOM, ARHGDIA, ARMCX4, ASPM, ATG5,
AVPR1A, AZGP1P1, BICD1, BIRC2, BRSK2, BRWD1, BTBD2, C1orf159, CABIN1, CALD1, CAPN1, CAPN10, CAT, CATSPERB, CBX2, CD2AP, CD300C, CD4, CKAP5, CLSTN1, CLSTN3, CNGB3, CNTNAP1, COG4, COL7A1,
COPS7B, CPA3, CPLANE2, CREB1, CRELD2, CRHR1, CROCCP3, CRYBB1, CSTF2, CTNNA3, CUL3, CUL5, CUL7, CXCL11, CYFIP1, CYP2D6, DAB1, DAGLA, DDX1, DIO3, DLG3, DNAI4, DPEP2, DPY19L4, DRC11,
DSCC1, DYNC1I2, ECHDC3, EFCAB14, EGOT, ELK1, EPS8L3, ERCC3, F2, FAN1, FASTK, FBXL18, FBXO21, FDX1, FEZF2, FLJ11710, FN1, FOXA2, FOXJ2, FSTL4, FZR1, GAB1, GABARAPL3, GDI1, GHRHR,
GINS1, GIPR, GLRA2, GLS2, GLUD2, GNAT1, GPR15, GPR27, GPR3, GREM2, GRK3, GSTCD, GSTT2, GTSE1, GUK1, GYPE, H1-1, H2BC15, HAB1, HADH, HADHA, HARS1, HDAC7, HECTD4, HEPH,
HFE, HMGB3P1, HNRNPA0, HSD3B2, HTR1D, HTR3B, IAPP, ICAM5, IFNA1, IFNAR1, IFNGR1, IFT22, IQSEC2, KCNC1, KIAA0509, KIAA0930, KIF18A, KIR2DL1, KIR2DL3, KLHDC2, LAIR1, LBR, LILRP2, LIMK1, LIMS2,
LOC100131825, LOC100272228, LOC440792, LPAR4, LRP8, LRRC36, LRRN2, MAG, MAIP1, MAP2K7, MAPK11, MAPT, MDFIC, MEAK7, MED17, MEP1B, METRN, MIA2, MLH1, MLYCD, MOCS1, MOGAT2, MPC2, MRGBP, MRNIP,
MTARC1, MTOR, MTR, MTSS2, MUC6, MYO19, MYO1A, MYO3A, MZT2A, NAT1, NDST1, NEDD4, NFKBIL1, NHLH2, NIT1, NLK, NLRP2, NMUR1, NOL12, NOX3, NSL1, NSUN6, NYNRIN, OAZ3, ODAD2,
ODZ3, OR2F1, PACS1, PCDHA2, PCDHB13, PCDHB17P, PDCD1, PDE6A, PGRMC2, PHTF2, PITX3, PKDREJ, PLA2G6, PLEK2, PNLIPRP2, POLE, PPIEL, PPP1R3D, PRIM2, PRPSAP2, PSG9, PSMC1, PSMC5, PTK7, RAG1,
RAPGEF1, RASA3, RASSF9, RB1, REEP2, RFC1, RGR, RNF130, RPL27, RPRD1A, RPS24, S100A3, SAP130, SEC14L4, SETBP1, SGF29, SH3GLB1, SHMT1, SIGLEC9, SLC10A1, SLC1A7, SLC25A1, SLC26A1, SLC26A10P, SLC28A2,
SLC4A2, SLC6A4, SLC6A5, SLCO1B1, SLIT3, SMO, SNCG, SNX29P2, SPIDR, SPIN2A, SRGAP2, ST3GAL5, ST6GALNAC2, STX2, SUMO1, SUPT16H, SYDE1, SYNPO, SYT2, TAF6L, TAL1, TECPR2, TFEC, TM4SF5, TMEM109,
TMEM50A, TMEM74B, TMSB4Y, TOR1AIP1, TPT1, TREH, TRIM46, TRPC4AP, TUB, UBE2L3, UEVLD, VEGFC, VPS16, WASHC5, WDR62, XRCC3, ZCCHC10, ZFTRAF1, ZMAT4, ZNF133, ZNF3, ZNF44, ZNF484, ZNF652, ZNF711
